Organism: Homo sapiens
Source: Enrichr library LINCS L1000 Chem Pert
Set type: genes differentially expressed after treatment with a drug or compound
Resource: https://clue.io/

Up-regulated or higher (32):
ABHD2, ACTL8, ADAM20, AK2, AKTIP, ARHGAP32, C6orf62, CASKIN2, CASP10, CCL5, CD164, CD33, CD47, CENPM, CEP135, CEP72, CHCHD7, CIB2, CLN5, CSNK1G1, CTBP2, CUL4B, DEXI, FXR1, GCAT,
GHITM, GNG5, IGFBP1, KIF5C, NOP14-AS1, TBC1D31, TP53BP1

Down-regulated or lower (33):
AGRN, ALOX5AP, ARHGAP11A, ARID3B, BZW1, CD24, CDK10, CHAC1, CXCR4, DDX28, DDX31, DPT, EXOSC4, INO80B, INTS9, IPO7, ITGB1BP1, KRT5, KRTAP9-9, KSR1, LDAH, MAP2K2, MEIS3P1, MTMR7, NBR1,
NCR3, PGAM1, PHC1, PLEKHH3, PRPF18, TBC1D1, TCTN1, TM2D3

Set: CPC006 A549 6H-BRD-K93176058-10.0
